Gene list: LJP006 LNCAP 3H-JW-7-24-1-10
Species: Homo sapiens
Database: Enrichr library LINCS L1000 Chem Pert
Set type: genes differentially expressed after treatment with a drug or compound
Resource: https://clue.io/

Up-regulated or higher (79):
- STX1A (syntaxin 1A)
- GADD45A (growth arrest and DNA damage inducible alpha)
- LCN2 (lipocalin 2)
- LIMS1 (LIM zinc finger domain containing 1)
- APOD (apolipoprotein D)
- UAP1L1 (UDP-N-acetylglucosamine pyrophosphorylase 1 like 1)
- GOLGA8A (golgin A8 family member A)
- NRIP1 (nuclear receptor interacting protein 1)
- ST6GALNAC5 (ST6 N-acetylgalactosaminide alpha-2,6-sialyltransferase 5)
- VSIG4 (V-set and immunoglobulin domain containing 4)
- SFRP1 (secreted frizzled related protein 1)
- ANXA4 (annexin A4)
- GATAD1 (GATA zinc finger domain containing 1)
- SRRM2 (serine/arginine repetitive matrix 2)
- SCYL3 (SCY1 like pseudokinase 3)
- PILRB (paired immunoglobin like type 2 receptor beta)
- FAM13A (family with sequence similarity 13 member A)
- HSD17B7 (hydroxysteroid 17-beta dehydrogenase 7)
- NPC1 (NPC intracellular cholesterol transporter 1)
- LPIN1 (lipin 1)
- ATM (ATM serine/threonine kinase)
- SESN1 (sestrin 1)
- NOTCH2NLA (notch 2 N-terminal like A)
- MERTK (MER proto-oncogene, tyrosine kinase)
- CROCCP2 (CROCC pseudogene 2)
- NFIB (nuclear factor I B)
- MAFB (MAF bZIP transcription factor B)
- SC5D (sterol-C5-desaturase)
- CHRDL1 (chordin like 1)
- RSRP1 (arginine and serine rich protein 1)
- TXNIP (thioredoxin interacting protein)
- F13A1 (coagulation factor XIII A chain)
- PEG3 (paternally expressed 3)
- S100A9 (S100 calcium binding protein A9)
- LGR5 (leucine rich repeat containing G protein-coupled receptor 5)
- HMGCR (3-hydroxy-3-methylglutaryl-CoA reductase)
- GSDMB (gasdermin B)
- NAV2 (neuron navigator 2)
- HBP1 (HMG-box transcription factor 1)
- JMJD1C (jumonji domain containing 1C)
- CCND2 (cyclin D2)
- CD24 (CD24 molecule)
- CASP10 (caspase 10)
- SIGLEC1 (sialic acid binding Ig like lectin 1)
- TFPI (tissue factor pathway inhibitor)
- AMIGO2 (adhesion molecule with Ig like domain 2)
- SLC25A13 (solute carrier family 25 member 13)
- CLEC2B (C-type lectin domain family 2 member B)
- NEAT1 (nuclear paraspeckle assembly transcript 1)
- HSPA6 (heat shock protein family A (Hsp70) member 6)
- EGR1 (early growth response 1)
- INSIG1 (insulin induced gene 1)
- SCD (stearoyl-CoA desaturase)
- WASHC4 (WASH complex subunit 4)
- NBPF10 (NBPF member 10)
- LIPG (lipase G, endothelial type)
- BRD8 (bromodomain containing 8)
- FNBP4 (formin binding protein 4)
- TLR4 (toll like receptor 4)
- KYNU (kynureninase)
- LAMA3 (laminin subunit alpha 3)
- LDLR (low density lipoprotein receptor)
- CDKN1B (cyclin dependent kinase inhibitor 1B)
- NUPR1 (nuclear protein 1, transcriptional regulator)
- KHDC4 (KH domain containing 4, pre-mRNA splicing factor)
- PDE4C (phosphodiesterase 4C)
- ENC1 (ectodermal-neural cortex 1)
- DMXL2 (Dmx like 2)
- WSB1 (WD repeat and SOCS box containing 1)
- HMGCS1 (3-hydroxy-3-methylglutaryl-CoA synthase 1)
- RSRC2 (arginine and serine rich coiled-coil 2)
- KRT14 (keratin 14)
- TSC22D3 (TSC22 domain family member 3)
- ZFP36L1 (ZFP36 like 1 zinc finger CCCH-type)
- CSGALNACT1 (chondroitin sulfate N-acetylgalactosaminyltransferase 1)
- LPAR6 (lysophosphatidic acid receptor 6)
- ACACB (acetyl-CoA carboxylase beta)
- BHLHE40 (basic helix-loop-helix family member e40)
- TMEM63A (transmembrane protein 63A)

Down-regulated or lower (52):
- FLRT3 (fibronectin leucine rich transmembrane protein 3)
- PRDX2 (peroxiredoxin 2)
- CDH1 (cadherin 1)
- HPGD (15-hydroxyprostaglandin dehydrogenase)
- SRPRA (SRP receptor subunit alpha)
- SPARC (secreted protein acidic and cysteine rich)
- CA1 (carbonic anhydrase 1)
- GCLM (glutamate-cysteine ligase modifier subunit)
- LAMP3 (lysosome associated membrane protein 3)
- TMEM14B (transmembrane protein 14B)
- CCNE2 (cyclin E2)
- PSG5 (pregnancy specific beta-1-glycoprotein 5)
- SERPINB9 (serpin family B member 9)
- HOXA10 (homeobox A10)
- CTSZ (cathepsin Z)
- HNRNPAB (heterogeneous nuclear ribonucleoprotein A/B)
- IGKC (immunoglobulin kappa constant)
- MAT2A (methionine adenosyltransferase 2A)
- ID1 (inhibitor of DNA binding 1)
- TCFL5 (transcription factor like 5)
- RPP38 (ribonuclease P/MRP subunit p38)
- UBE2S (ubiquitin conjugating enzyme E2 S)
- CDK2 (cyclin dependent kinase 2)
- EZR (ezrin)
- SYNGR1 (synaptogyrin 1)
- GNAS (GNAS complex locus)
- GJA1 (gap junction protein alpha 1)
- TFRC (transferrin receptor)
- LOX (lysyl oxidase)
- TESC (tescalcin)
- LYZ (lysozyme)
- CYB5A (cytochrome b5 type A)
- HACD3 (3-hydroxyacyl-CoA dehydratase 3)
- C6orf62 (chromosome 6 open reading frame 62)
- NETO2 (neuropilin and tolloid like 2)
- LAGE3 (L antigen family member 3)
- EFEMP1 (EGF-like fibulin extracellular matrix protein 1)
- UBE3C (ubiquitin protein ligase E3C)
- FASTKD5 (FASTK mitochondrial RNA regulator 5)
- EIF5A (eukaryotic translation initiation factor 5A)
- ALCAM (activated leukocyte cell adhesion molecule)
- CADM1 (cell adhesion molecule 1)
- PMAIP1 (phorbol-12-myristate-13-acetate-induced protein 1)
- RRS1 (regulator of ribosome synthesis 1)
- ALDH5A1 (aldehyde dehydrogenase 5 family member A1)
- IGL (immunoglobulin lambda locus)
- PFN2 (profilin 2)
- CLIC4 (CLIC family member 4)
- CDC25A (cell division cycle 25A)
- CA2 (carbonic anhydrase 2)
- THBS1 (thrombospondin 1)
- SDC2 (syndecan 2)
